Organism: Homo sapiens
Source: Enrichr library LINCS L1000 Chem Pert
Set type: genes differentially expressed after treatment with a drug or compound
Resource: https://clue.io/

Up-regulated or higher (21):
- ADH5 (alcohol dehydrogenase 5 (class III), chi polypeptide)
- ASIC2 (acid sensing ion channel subunit 2)
- ATP2B1 (ATPase plasma membrane Ca2+ transporting 1)
- BCR (BCR activator of RhoGEF and GTPase)
- CACNA1I (calcium voltage-gated channel subunit alpha1 I)
- CACNG5 (calcium voltage-gated channel auxiliary subunit gamma 5)
- CASQ2 (calsequestrin 2)
- CBFA2T2 (CBFA2/RUNX1 partner transcriptional co-repressor 2)
- CCDC22 (CCC complex scaffolding subunit CCDC22)
- CIZ1 (CDKN1A interacting zinc finger protein 1)
- DOCK6 (dedicator of cytokinesis 6)
- EP400 (E1A binding protein p400)
- ERLIN1 (ER lipid raft associated 1)
- FBXO9 (F-box protein 9)
- HEY1 (hes related family bHLH transcription factor with YRPW motif 1)
- NAXD (NAD(P)HX dehydratase)
- NOTCH1 (notch receptor 1)
- RNMT (RNA guanine-7 methyltransferase)
- STAT5B (signal transducer and activator of transcription 5B)
- STX1A (syntaxin 1A)
- XBP1 (X-box binding protein 1)

Down-regulated or lower (17):
- ABCC6 (ATP binding cassette subfamily C member 6)
- ACO2 (aconitase 2)
- ARHGEF2 (Rho/Rac guanine nucleotide exchange factor 2)
- ATXN7L1 (ataxin 7 like 1)
- BEX4 (brain expressed X-linked 4)
- BGN (biglycan)
- CASP6 (caspase 6)
- CD320 (CD320 molecule)
- CDC25B (cell division cycle 25B)
- CHST3 (carbohydrate sulfotransferase 3)
- CORIN (corin, serine peptidase)
- DPP3 (dipeptidyl peptidase 3)
- EED (embryonic ectoderm development)
- EIF4EBP1 (eukaryotic translation initiation factor 4E binding protein 1)
- SMC4 (structural maintenance of chromosomes 4)
- TGFBR2 (transforming growth factor beta receptor 2)
- UBE2L6 (ubiquitin conjugating enzyme E2 L6)

Set: CPC001 VCAP 6H-pd 407824-10.0
